Organism: Homo sapiens
Source: Enrichr library SysMyo Muscle Gene Sets
Set type: genes differentially expressed in disease samples or models against controls
Resource: http://sys-myo.rhcloud.com/

Up-regulated or higher (299):
ABHD14A, ADAMTS15, ADCY3, ADGRA2, ADGRE2, ANG, ANKRD13C-DT, ANPEP, APOL3, ARRDC2, ASIC1, ATP23, ATP2A1, BTBD2, BTBD6, C10orf71, C12orf57, C1RL, CACNA1C, CACNG1, CALML3-AS1, CAPN8, CCDC69, CCND3, CEBPD,
CFD, CKS2, CLIC6, CNN2, COPZ2, CPM, CRISPLD2, CSF1, CXCL1, CYB5R2, DDIT4, DISC2, DNM1, DOC2B, EPCIP, EPHB6, EPHX1, ERLN, FAM167A, FBLN1, FBLN2, FGF18, FHL3, FIBIN, FKBP5,
FLJ30375, FMO3, FSTL3, FXYD1, FZD4, GADD45B, GGT5, GLIPR2, GLUL, GNLY, GPX7, GRAP, GSTT1, GYPC, H2AC21, H2AC7, H2BC10, H2BC5, H2BC8, H3C4, H4C16, H6PD, HAGLR, HDAC7, HLA-DMA,
HNRNPA1P33, HOXA2, HRCT1, HSD11B1, HSPB6, ID1, IFITM2, IFITM3, IGFBP4, IL11RA, IL16, IL17B, IL1R1, INMT, INMT-MINDY4, KCNK2, KRTAP19-5, LASP1, LOC100126447, LOC100128563, LOC100129473, LOC100131825, LOC100133746, LOC100134173, LOC100240735,
LOC100287042, LOC100289092, LOC100506119, LOC100506630, LOC100507242, LOC100507412, LOC100507548, LOC100507556, LOC100507602, LOC100653052, LOC100996276, LOC100996431, LOC100996470, LOC100996606, LOC100996632, LOC100996637, LOC100996656, LOC101060234, LOC101060350, LOC101060427, LOC145820, LOC255512, LOC645166, LOC645321, LOC654342,
LOC654433, LRRK1, LSP1, MAOA, MINDY4, MIR103A1, MIR1247, MIR1250, MIR133A2, MIR142, MIR149, MIR154, MIR184, MIR199A1, MIR199B, MIR204, MIR22, MIR26A1, MIR296, MIR429, MIR494, MT1E, MT1H, MT1JP, MT1X,
MUC1, MVB12A, MYL10, NBL1, NEBL, NFATC4, NFKBIA, NID1, NPAS2, NPBWR2, NPTX2, NUTM2D, NYNRIN, OCM2, OLFM2, OR13J1, OR1M1, OR7A5, OR7C1, P2RY2, PCOLCE, PDGFRB, PER1, PLAC9, PLCD3,
PLPP3, PPARG, PRMT5-AS1, PRR15, PTGES2, PTGS1, PTK2B, PYCARD, RAB34, RARG, RBP4, RERG, RFLNB, RFPL1S, RGCC, RGMA, RNU105B, RNU11, RNU2-1, RNU2-2, RNU4ATAC, RNU5D-1, RNU6-23P, RNU6-81P, RNY5,
RPS6KA2, S100A1, S100A13, S1PR2, SCARA3, SCARA5, SCARNA1, SCARNA12, SCARNA13, SCARNA14, SCARNA2, SCARNA4, SCARNA5, SCARNA9, SERPINA3, SERTAD3, SFRP5, SGO1-AS1, SIX3-AS1, SLC38A5, SLC6A9, SLPI, SMARCD2, SMPD2, SNED1,
SNORA16A, SNORA17A, SNORA20, SNORA21, SNORA2C, SNORA31, SNORA33, SNORA38B, SNORA3A, SNORA3B, SNORA4, SNORA48, SNORA49, SNORA52, SNORA57, SNORA60, SNORA64, SNORA65, SNORA71A, SNORA71B, SNORA72, SNORD100, SNORD116-12, SNORD117, SNORD15B,
SNORD34, SNORD35A, SNORD46, SNORD48, SNORD53, SNORD76, SNORD8, SOCS1, SPATA20, SPINK9, SSX9P, ST3GAL4, STEAP1B, STEAP4, SYNE3, TBX5, TBX5-AS1, TCIRG1, TERC, TEX28, TGFB1I1, TIMP4, TMEM100, TMEM176A, TMEM204,
TMEM35B, TNNT1, TNS2, TP63, TPPP3, TPRA1, TREML5P, TSC22D3, TSPAN4, TTTY14, TTTY18, UBE2E2-DT, UBE2V1, UNQ6494, XPNPEP2, XYLT1, ZBTB16, ZDHHC1, ZDHHC12, ZFP36, ZFP36L2, ZG16, ZNF395, ZNF826P

Set: MGS199 Human prim myotube caveolinopathy v normal GSE44874
Study: GSE44874
